Differentially Expressed Proteins In Muscles Of 10 Mon HD Q175 Vs Q20 Mice PXD010957
Mus musculus, Enrichr library HDSigDB Mouse 2021

Set type: gene signatures collected for Huntington's disease research
Resource: https://www.hdinhd.org/

Genes (293):
Abcc9, Ablim2, Acin1, Actn4, Ada, Adam17, Adamts1, Aldh2, Aldh3a2, Aldoa, Ampd1, Anxa3, Anxa6, Apoa4, Apoh, Aqp7, Arfrp1, Arid4a, Armc6, Arpc1b, Asb12, Asb2, Atg4a-ps, Atp2a1, Atp2a3,
Atp2c1, Atp6v1d, Aurkaip1, B3gat3, Bcar3, Bmper, Braf, Calb1, Cald1, Calm1, Calm2, Calm3, Camk2a, Capn8, Cast, Cat, Cav2, Ccdc102a, Ccdc62, Ccn1, Cd99, Cdc37, Cdv3, Cebpb, Celf2,
Cenpe, Cgnl1, Chdh, Cisd1, Clec16a, Clk3, Coa4, Coa5, Cog1, Cox11, Cpb2, Crip1, Ctdnep1, Ctdsp1, Ctnna2, Cul3, Cul4a, Cyb5a, Cygb, Cyth3, Dcn, Dcps, Dctn6, Ddx24, Ddx41,
Ddx5, Ddx50, Dglucy, Dhcr7, Dnaja2, Eloa, Elob, Endog, Exd2, F12, Fabp4, Fam13a, Fam185a, Fasn, Fastkd2, Fbxo32, Fbxo40, Fchsd1, Fdps, Fem1a, Fgfbp1, Fgfr1op2, Fhl3, Flot1, Gale,
Ghr, Git1, Gmpr2, Gpcpd1, Gpn1, Grid2, Gtf3c1, Gucy1a1, H2ac21, H2aj, Habp2, Hacd2, Hacl2, Hddc2, Hdhd2, Heatr5a, Hk2, Hmgcs2, Hras, Hsd17b4, Inpp5d, Iqcb1, Itfg2, Itm2c, Kctd15,
Kptn, Lancl1, Ldb3, Ldhb, Lgals8, Lman2l, Lmnb2, Lrig1, Lrrc1, Ly6e, Lypla2, Mad1l1, Manba, Map2k1, Map2k6, Map4k2, Mcm3ap, Me1, Med1, Metap1, Mettl22, Mindy3, Mknk1, Mmab, Mospd1,
Mov10, Mrps12, Msh2, mt-Co2, mt-Nd1, Mtg2, Myl7, Mylk2, Naa10, Naa16, Nacc2, Nagk, Ncbp2, Nkap, Nob1, Nova2, Nrcam, Nrip1, Nsmce4a, Nup153, Nup160, Nup50, Olfml3, Paip2b, Pak1ip1,
Pak2, Parl, Parp12, Pdlim3, Pet100, Pfkm, Pgm2, Phka1, Phkb, Phospho2, Pja2, Pla2g7, Plscr1, Pnkd, Polr2d, Pon1, Ppp1r3c, Ppp1r3d, Ppp2r5a, Ppwd1, Prkab2, Prpf4b, Prrc2c, Psmc3, Ptpn6,
Pygo2, R3hcc1, Rad23b, Rbks, Rbm28, Rcn2, Rgs10, Rhbdf2, Rilpl1, Riok3, Rnasel, Rnf34, Rpap3, Rpl13, Rtca, Rtf1, Sar1b, Sass6, Schip1, Sec14l5, Sel1l, Sema3c, Serpind1, Setd6, Sil1,
Sin3a, Sirt4, Six1, Slc16a10, Slc16a3, Slc25a32, Smad3, Smarcd1, Smg7, Smim13, Smoc2, Smox, Smtnl2, Smyd1, Snx2, Snx6, Spcs3, Spryd3, Sptan1, Sptb, Stard10, Stard7, Syk, Syngr1, Synm,
Tbk1, Tcerg1, Tcf25, Tgfb2, Thbs2, Them4, Tkt, Tmem182, Tmem205, Tmem222, Tmem9b, Tnnc2, Tppp3, Trappc4, Trdn, Tspan15, Ttc28, Ttc38, Ttn, Tubg1, Tubgcp2, Tyw5, Ube2b, Ube3b, Ubl3,
Ubtf, Uchl5, Ugp2, Upf3b, Vill, Vldlr, Vrk2, Wdr18, Wdtc1, Wls, Xpnpep1, Xrcc5, Ywhag, Zc3h18, Zc3h7a, Zfand5, Zfp69, Zmat2
